Gene list: CPC006 HT29 24H-mw-ras12-10.0
Species: Homo sapiens
Database: Enrichr library LINCS L1000 Chem Pert
Set type: genes differentially expressed after treatment with a drug or compound
Resource: https://clue.io/

Up-regulated or higher (145):
PTK2B, HSPH1, NTRK2, CDC14B, PLCE1, OGT, ZKSCAN5, TMEM258, PPP3R1, HTR5A, UGCG, DGUOK, BMP7, LAMB4, NR4A1, CCHCR1, IQCH, CCND2, HSPG2, LMO4, LSM7, FBXO24, AKR1C2, NR4A2, ZSCAN32,
HUS1, A2M, PGGT1B, ARHGEF3, ERG, CRBN, GALR2, PLSCR2, TAX1BP1, APMAP, CYP2E1, IRS4, RAB14, BRD3OS, CPD, RFX1, NRXN2, PKP3, DKFZP434A062, EPN2, TBC1D9B, IDS, HLF, DDX31, MIA2,
ARL8B, PCNA, APOE, PNMA2, TIMP3, NR0B2, DNASE1L2, CLEC16A, AGO2, SH3BP5, CEP68, KDM5B, NPM3, CTSZ, ARHGAP22, TMEM230, LYRM1, THY1, KLHL26, WFDC8, ADRA1A, TLL2, TADA3, HUNK, HEBP1,
PIH1D1, RNF34, MLNR, CAPZA2, ENDOU, RBM42, PGAM1, ACD, KBTBD11, NPHP4, CCKAR, SIGLEC8, CMAS, NUSAP1, WASHC3, SFRP1, PMM2, AASS, ARMC1, ENPP1, GFI1, TM9SF2, HLTF, LSM14A, TBC1D1,
ENSA, KCNK5, MARS1, JPT2, PTPRC, CEP76, CAPG, NR0B1, MAB21L1, PRPF18, PTMA, LOC145678, TJAP1, TFAP2A, RTN3, DTX2, A4GALT, LTBR, HLA-DRA, CLU, NPM1, PAX4, KCND3, ERLIN1, CAV2,
FBXO7, ITGB1BP1, ABI2, SLC29A1, DNMT1, TNFAIP8, BNC2, IL16, IDUA, ARHGAP19, DCAF11, FZD9, KHDRBS2, INVS, ERGIC3, MAPRE3, CREB1, FAM53C, ATP2B3, CNMD

Down-regulated or lower (201):
AAK1 ABHD17A ABHD5 ABRAXAS2 ACOT7 ADAM3A ADAMTS2 ADCY1 ADGRB3 ADI1 ADK ADRB2 AGGF1 AKR1C1 ALAD ALDH6A1 ANPEP ANXA2 ANXA3 APOC2 ARF1 ARHGAP35 ARIH2 ARL1 ARPP19
ARSB ASB1 ASMT ATF4 ATP6V1D ATP7A ATP8B4 ATXN7L1 AURKA AZI2 B4GALT1 BABAM2 BCL7A BEND5 BID BMP1 BTC BZW1 C14orf93 C1orf21 CA12 CACNA1I CACNB1 CALD1 CALM1
CALM3 CALU CAPNS1 CAPRIN1 CAPRIN2 CASP10 CASP2 CCDC33 CCL18 CCL22 CCR10 CD164 CD6 CD86 CDC14A CDC25A CDH2 CDK10 CDV3 CHERP CHI3L1 CHKB CHL1 CHRNA3 CHRNE
CHST3 CIAO3 CIB2 CIITA CISD1 CLUL1 CMAHP CNPY2 CPNE3 CPNE6 CRB1 CREBBP CREBZF CRK CRYAB CRYZ CTAG2 CTNNA1 CTNND1 CTTN CYB5R4 CYP1A1 CYP20A1 DAXX DDR1
DDX3X DEGS1 DHRS2 DHRS7B DHX34 DLGAP1 DNAH3 DNAI1 DNM1 DOT1L DPF2 DTNB DUS2 DYNLL1 EBP EFCAB14 EFNA4 EGFR EID1 ELAVL1 ELAVL4 ELF4 ELF5 ETV6 FADS3
FBN1 FBXW4P1 FDPS FERMT2 FOLH1 FPGT FTSJ1 FXR1 FXR2 FYN GAB2 GABRA4 GAP43 GARRE1 GAST GATA3 GFI1B GFPT1 GNG11 GNPDA1 GOLGB1 GPRC5B GPX1 GRB14 GUCY1A2
GUK1 H2AZ2 HAMP HESX1 HMGCS1 HMGN2 HROB HSPA1A HTRA1 INSIG1 KHDC4 KIF14 KIFBP LAGE3 LBR LIPA LRRC15 LSM5 LSR MAPKAPK2 MOK NIBAN1 NPRL2 NUP133 NUS1P3
PIK3R4 PLCB3 PPAT PPP1R17 PRKACA PRKACB RAB27A RAI14 RALA RBM6 RECK RETREG2 RPN1 RTL10 SACK1E SHC1 SLC1A4 SPAG7 ST3GAL5 STAT5B SUGCT TGFBR2 TLE1 TMCO1 TXNL4B
VPS72
